Organism: Homo sapiens
Source: Enrichr library LINCS L1000 Chem Pert
Set type: genes differentially expressed after treatment with a drug or compound
Resource: https://clue.io/

Up-regulated or higher (48):
- ZNF586 (zinc finger protein 586)
- BNC2 (basonuclin zinc finger protein 2)
- AKAP9 (A-kinase anchoring protein 9)
- CD81 (CD81 molecule)
- LOXL1 (lysyl oxidase like 1)
- EIF6 (eukaryotic translation initiation factor 6)
- CPOX (coproporphyrinogen oxidase)
- HSPH1 (heat shock protein family H (Hsp110) member 1)
- AKAP8L (A-kinase anchoring protein 8 like)
- NOC2L (NOC2 like nucleolar associated transcriptional repressor)
- LOC100170939
- HSPG2 (heparan sulfate proteoglycan 2)
- NR0B1 (nuclear receptor subfamily 0 group B member 1)
- RPAP1 (RNA polymerase II associated protein 1)
- IGHM (immunoglobulin heavy constant mu)
- CCKAR (cholecystokinin A receptor)
- AOX1 (aldehyde oxidase 1)
- WASHC3 (WASH complex subunit 3)
- LYRM1 (LYR motif containing 1)
- CYLD (CYLD lysine 63 deubiquitinase)
- PGAM1 (phosphoglycerate mutase 1)
- CACNA1I (calcium voltage-gated channel subunit alpha1 I)
- MELK (maternal embryonic leucine zipper kinase)
- TFDP1 (transcription factor Dp-1)
- DICER1 (dicer 1, ribonuclease III)
- TBC1D1 (TBC1 domain family member 1)
- ERGIC3 (ERGIC and golgi 3)
- PTK2B (protein tyrosine kinase 2 beta)
- HSP90B1 (heat shock protein 90 beta family member 1)
- CLN3 (CLN3 lysosomal/endosomal transmembrane protein, battenin)
- ALDOB (aldolase, fructose-bisphosphate B)
- METTL4 (methyltransferase 4, N6-adenosine)
- GAS2 (growth arrest specific 2)
- ANKRD12 (ankyrin repeat domain 12)
- KLHL21 (kelch like family member 21)
- CRBN (cereblon)
- KCND3 (potassium voltage-gated channel subfamily D member 3)
- ETF1 (eukaryotic translation termination factor 1)
- ERLIN1 (ER lipid raft associated 1)
- NREP (neuronal regeneration related protein)
- SH3BP5 (SH3 domain binding protein 5)
- SLC25A13 (solute carrier family 25 member 13)
- CDHR1 (cadherin related family member 1)
- BRCA2 (BRCA2 DNA repair associated)
- AASS (aminoadipate-semialdehyde synthase)
- EP300 (EP300 lysine acetyltransferase)
- CD84 (CD84 molecule)
- SYNGR3 (synaptogyrin 3)

Down-regulated or lower (37):
- GAR1 (GAR1 ribonucleoprotein)
- DEFB1 (defensin beta 1)
- COMMD4 (COMM domain containing 4)
- APBB2 (amyloid beta precursor protein binding family B member 2)
- PGRMC1 (progesterone receptor membrane component 1)
- CTTN (cortactin)
- ITFG1 (integrin alpha FG-GAP repeat containing 1)
- FERMT2 (FERM domain containing kindlin 2)
- CDC42 (cell division cycle 42)
- CCDC33 (coiled-coil domain containing 33)
- CORO1A (coronin 1A)
- FMO2 (flavin containing dimethylaniline monoxygenase 2)
- ANAPC5 (anaphase promoting complex subunit 5)
- ZNF451 (zinc finger protein 451)
- DPT (dermatopontin)
- REEP4 (receptor accessory protein 4)
- ADD3 (adducin 3)
- WNT7A (Wnt family member 7A)
- SEC61A2 (SEC61 translocon subunit alpha 2)
- HNRNPDL (heterogeneous nuclear ribonucleoprotein D like)
- ELK1 (ETS transcription factor ELK1)
- GUCY1B1 (guanylate cyclase 1 soluble subunit beta 1)
- CASP10 (caspase 10)
- GM2A (ganglioside GM2 activator)
- WSB2 (WD repeat and SOCS box containing 2)
- PDE4DIP (phosphodiesterase 4D interacting protein)
- ADK (adenosine kinase)
- ADSL (adenylosuccinate lyase)
- FUBP1 (far upstream element binding protein 1)
- EBP (EBP cholestenol delta-isomerase)
- GPD2 (glycerol-3-phosphate dehydrogenase 2)
- BABAM2 (BRISC and BRCA1 A complex member 2)
- B3GNT1
- KIFBP (kinesin family binding protein)
- CCDC40 (coiled-coil domain 40 molecular ruler complex subunit)
- SNTB2 (syntrophin beta 2)
- CUL5 (cullin 5)

Gene list: CPC004 MCF7 6H-pifithrin- ?-10.0
